Gene set: scopolamine-4219
Species: Homo sapiens
Database: Harmonizome dataset CMAP Signatures of Differentially Expressed Genes for Small Molecules
Set type: small molecule perturbation
Association: gene-small molecule associations by differential expression of gene following small molecule perturbation
Measurement: gene expression by microarray

Increased expression (99):
- ABCB6 (ATP binding cassette subfamily B member 6 (LAN blood group))
- ABO (ABO, alpha 1-3-N-acetylgalactosaminyltransferase and alpha 1-3-galactosyltransferase)
- ADGB (androglobin)
- AGRP (agouti related neuropeptide)
- AKAP13 (A-kinase anchoring protein 13)
- AOAH (acyloxyacyl hydrolase)
- APOB (apolipoprotein B)
- ASCL1 (achaete-scute family bHLH transcription factor 1)
- BICD1 (BICD cargo adaptor 1)
- BMPR1B (bone morphogenetic protein receptor type 1B)
- CADM4 (cell adhesion molecule 4)
- CAMK2B (calcium/calmodulin dependent protein kinase II beta)
- CAVIN1 (caveolae associated protein 1)
- CBARP (CACN subunit beta associated regulatory protein)
- CCL21 (C-C motif chemokine ligand 21)
- CCN5 (cellular communication network factor 5)
- CD177 (CD177 molecule)
- CD72 (CD72 molecule)
- CDK19 (cyclin dependent kinase 19)
- CEL (carboxyl ester lipase)
- CELSR1 (cadherin EGF LAG seven-pass G-type receptor 1)
- CES3 (carboxylesterase 3)
- CLEC10A (C-type lectin domain containing 10A)
- CLTA (clathrin light chain A)
- CRH (corticotropin releasing hormone)
- CSF1 (colony stimulating factor 1)
- CSN2 (casein beta)
- CST2 (cystatin SA)
- CXXC4 (CXXC finger protein 4)
- DKKL1 (dickkopf like acrosomal protein 1)
- DLGAP1 (DLG associated protein 1)
- DUX4L8 (double homeobox 4 like 8 (pseudogene))
- DYRK1A (dual specificity tyrosine phosphorylation regulated kinase 1A)
- EDN3 (endothelin 3)
- EPHA3 (EPH receptor A3)
- EPHB1 (EPH receptor B1)
- EPS8L1 (EPS8 signaling adaptor L1)
- FAM163A (family with sequence similarity 163 member A)
- GABRQ (gamma-aminobutyric acid type A receptor subunit theta)
- GALR1 (galanin receptor 1)
- GLI2 (GLI family zinc finger 2)
- GRIA3 (glutamate ionotropic receptor AMPA type subunit 3)
- GRM4 (glutamate metabotropic receptor 4)
- H4C7 (H4 clustered histone 7)
- HLA-DOA (major histocompatibility complex, class II, DO alpha)
- HSPB6 (heat shock protein family B (small) member 6)
- HTR5A (5-hydroxytryptamine receptor 5A)
- IBSP (integrin binding sialoprotein)
- IGL (immunoglobulin lambda locus)
- IL37 (interleukin 37)
- INKA2 (inka box actin regulator 2)
- JUND (JunD proto-oncogene, AP-1 transcription factor subunit)
- KCNE2 (potassium voltage-gated channel subfamily E regulatory subunit 2)
- KIR2DS4 (killer cell immunoglobulin like receptor, two Ig domains and short cytoplasmic tail 4 (gene/pseudogene))
- KLK11 (kallikrein related peptidase 11)
- LILRA5 (leukocyte immunoglobulin like receptor A5)
- LRP1 (LDL receptor related protein 1)
- LUM (lumican)
- MFAP5 (microfibril associated protein 5)
- MPPE1 (metallophosphoesterase 1)
- MYCNOS (MYCN opposite strand)
- MYH13 (myosin heavy chain 13)
- N4BP2L1 (NEDD4 binding protein 2 like 1)
- NEURL1 (neuralized E3 ubiquitin protein ligase 1)
- NF1 (neurofibromin 1)
- NMUR1 (neuromedin U receptor 1)
- NTF3 (neurotrophin 3)
- PATJ (PATJ crumbs cell polarity complex component)
- PDPN (podoplanin)
- PEX3 (peroxisomal biogenesis factor 3)
- PLEKHB1 (pleckstrin homology domain containing B1)
- PLVAP (plasmalemma vesicle associated protein)
- POFUT2 (protein O-fucosyltransferase 2)
- POU3F1 (POU class 3 homeobox 1)
- PPARD (peroxisome proliferator activated receptor delta)
- PPP1R37 (protein phosphatase 1 regulatory subunit 37)
- PTGDS (prostaglandin D2 synthase)
- PYY (peptide YY)
- R3HDM1 (R3H domain containing 1)
- RASGRF1 (Ras protein specific guanine nucleotide releasing factor 1)
- RGR (retinal G protein coupled receptor)
- RIC3 (RIC3 acetylcholine receptor chaperone)
- RUNDC3A (RUN domain containing 3A)
- RUNX1 (RUNX family transcription factor 1)
- SEZ6L (seizure related 6 homolog like)
- SLC12A5 (solute carrier family 12 member 5)
- SLC17A2 (solute carrier family 17 member 2)
- SLCO1B1 (solute carrier organic anion transporter family member 1B1)
- SOX5 (SRY-box transcription factor 5)
- STAR (steroidogenic acute regulatory protein)
- TCL6 (T cell leukemia/lymphoma 6)
- TMEM212 (transmembrane protein 212)
- TMPRSS11E (transmembrane serine protease 11E)
- TRGV5 (T cell receptor gamma variable 5)
- TRIM3 (tripartite motif containing 3)
- USP22 (ubiquitin specific peptidase 22)
- VCX2 (variable charge X-linked 2)
- ZNF223 (zinc finger protein 223)
- ZNF280A (zinc finger protein 280A)

Decreased expression (99):
DNAAF11 CTSO OSGEPL1 SCG5 RP2 GCNT2 RPL13P5 H3C3 CLDN11 EGR2 POLR1B MRPL41 ALS2CL TUBG2 ZNF227 LOC100286895 CA11 BRWD1 ACTG2 BEX1 ARL14 CEP112 GTF2I NDP DNAH7
NR1H3 SPEG PAK6 CDIPT TSPAN2 MTR OSMR QSER1 MGC12488 BGLAP NLGN1 IFT54 PTK7 FUT1 MYOZ3 INCENP GID4 AKR1B1 GMEB1 IL17RB NSUN6 SLITRK5 EXOC6B PLA2G7 HOXA1
IL17RA CNNM4 BAG4 IGSF3 ASH1L KCTD20 CNIH3 PER3 TAGLN3 PGCKA1 NCS1 BEND5 VASH2 TMEM242 PLPPR4 ZNF10 AFAP1 ADPRM LOC730101 INPP5E SPRYD7 RAI2 GNAZ PPP4R3B CRISPLD2
RPL23AP32 ETAA1 KIAA0753 CHRDL1 VGLL3 ABL2 MTHFD2L WDR76 PAK3 RRAGB PLSCR4 KRT86 FAM169A POLR1F DDX6 CYP7B1 NDRG4 MBTPS2 PLA2G4A ZNF675 DIPK1A GPATCH2L RUNDC3B FGF13
